Gene list: UBAP2L
Species: Homo sapiens
Database: Harmonizome dataset CM4AI KOLF21J CRISPRi Gene Perturbation Atlas
Description: ubiquitin associated protein 2-like.  (NCBI Entrez Gene Database, 9898)
Set type: gene perturbation
Association: gene-gene perturbation associations by differential expression of gene A following perturbation of gene B
Measurement: gene expression by RNA-seq

Increased expression (66):
C3orf18 WDR77 LPAR6 ACAA1 NBPF3 SPDYE5 GABRG2 CDHR2 LIMA1 SUSD4 TMEM268 LY6G6D MOGAT1 CENPN ARRDC4 HECTD3 MED11 COX10 ECEL1 SKIDA1 WDR87 ALOX5 GPR82 ITPRIP ZFP2
CASP10 SLC12A7 SOX21 CES2 ANGPT1 DYNLT5 CNBD1 CHRNB4 DCHS1 P2RY12 PLAU CHRFAM7A BAG3 AGO3 RPL37A HTR1D ANKRD65 GLB1L AK9 SMOX ADAM28 DYNC1I2 ANKRD44 SLIT3 OXSR1
SIRAL1 CCDC183 TAS2R20 PLPPR4 FKBP3 SPIRE1 KIF25 FZD3 DDIT4L MOV10 AGMAT DNAJC25 RNF170 CHRNE CARS1 PNMA2

Decreased expression (76):
PHLDB1, EMP3, SLC12A4, NAA15, ZNF248, ENTPD6, RPS6KA1, ARHGAP29, JMJD8, SETD1B, SNED1, SPDYE18, EAF1, KLHDC7A, ZNF783, MTFMT, WDR70, ZNF512B, ZNF567, ZNF282, QPCTL, SEC31B, C2orf92, YIPF1, ATP1A3,
HSD11B1L, CD40, ZNF660, PIK3CD, ACIN1, PDK1, GFM2, ZNF709, SLC23A2, MKRN2OS, MXRA7, RBFA, MIB2, ZNF75D, DCTN3, ERVH48-1, TAPT1, SYCE1L, IQGAP1, MYO15B, SIRAL2, SLC66A1, NAA80, KHDC4, BORCS6,
CCDC71L, BCL3, SERAC1, GPSM3, CSRNP1, PROKR2, AOX1, NECAP1, ZNF691, MFAP3L, SMYD2, ZKSCAN5, LRRC3B, IFIH1, UTP3, TDRD5, PLSCR4, N4BP2, RCBTB2, MEGF10-DT, TMEM62, VPS11, IQCE, UBAP2L, D2HGDH,
SEZ6L2
